# CPC013 MCF7 24H-BRD-K50140147-10.0

Organism: Homo sapiens
Source: Enrichr library LINCS L1000 Chem Pert
Set type: genes differentially expressed after treatment with a drug or compound
Resource: https://clue.io/

Up-regulated or higher (86):
AASS, ACSF2, ACTL8, AHNAK, AK2, AKIRIN2-AS1, AKT1, ANKRA2, AOX1, APMAP, ARHGAP28, ARID5B, ATN1, ATP2B1, BATF, BHLHE40, C1orf54, CACNA2D2, CACNG4, CACNG5, CARD10, CAST, CCKAR, CCL17, CCND2,
CDC14A, CDHR1, CDKN2D, CEP68, CFH, CHN2, CLU, CRBN, CREB1, CSNK2A1, CYP1A2, CYP2E1, DEXI, DLGAP4, DNAJC6, DSG2, EHD2, EIF2B3, ELK4, ENSA, EPN2, EPS15, ESR1, FRZB, FZD1,
GFAP, GNL3L, GOLGA2, GOLGB1, GTF2H2B, GTF3C1, HCG4B, HSPA1L, HUS1, IDUA, IER3, IFT122, IL16, INVS, ITGA2B, ITGB2, KCNK5, LDB3, LDHC, LDLRAP1, LMO4, MIA2, MISP, NR0B2, NRXN2,
ODR4, PROS1, PTGDR, RASGRF1, RNF34, SNX6, SOX11, TBC1D1, USP14, UTP25, WSB1

Down-regulated or lower (59):
ADAMTS7, ADCK2, ADGRB3, AHCYL2, AKAP17A, ANXA2P2, APC2, ASS1, ASTN1, ATG12, ATP6V0A1, ATP6V1D, B4GALT7, BCLAF1, CAPN3, CASP2, CLEC5A, CLUL1, CNOT4, CPNE3, DNASE2, EIF4EBP1, FAM193B, FGF18, FGFR3,
FLJ11292, FOXG1, GABRG2, GATA3, GFRA3, GLYR1, GNAS, GSN, GUCY1A2, H3-3B, IL1R1, ITGB3BP, KIFBP, LAMP1, LBR, LRRC15, LRRC41, MAPK13, MOG, NOSIP, NR2F6, NRIP1, NTRK2, P2RY13, PFKL,
PRB1, RETREG1, SACK1E, ST3GAL5, STAT5B, TARBP1, TPD52L2, UFM1, ZNF132
